# HK1

Organism: Homo sapiens
Source: CM4AI KOLF21J CRISPRi Gene Perturbation Atlas, Harmonizome

Up-regulated genes (230):
PROB1, PARP15, TMEM191B, FCER1A, IQCH, VRK1, GOLGA6B, SRL, ACER1, NDP, TDRD6, FBXL8, ZPLD1, SLC6A17, KLF4, OR10H1, TBC1D26, C5orf46, XAF1, LRIG1, PDF, CSAG2, DOK2, HTR1B, OR52I2,
TMPRSS11F, ASDURF, TBC1D3L, TMEM275, RTL9, IP6K3, FRG2C, SOX18, HES4, TBC1D15, CSNK1E, GCM2, TCEA3, ANKRD62, AMER3, TCN1, ASCL2, SYNJ2, MOV10L1, TBC1D28, AANAT, DNAH12, TAS2R50, DGCR8, SLC51B,
LOC114841035, NR2F1, PCDHB10, OR7D2, NEUROD2, TDRD9, LOC102724877, ESAM, TMEM132E, FNDC9, TRIM29, CAMP, IL17REL, TXNDC8, KRT86, FCMR, HMGA2, PCDHGA3, CALHM2, ARSH, HMX3, SMCO3, GALNTL5, PRSS41, STIM1,
SNRNP40, SEPTIN14, TSHZ1, MRGPRX2, RHBDL3, PI16, CNTNAP4, MORC1, AP2B1, SCGN, CFAP97D2, RRH, DRC5, GNRHR, OLA1, ZNF626, LGALS2, STARD6, ADAMDEC1, HAMP, NEU4, ZMYM1, CLEC12A, TNFSF13, ABCA10,
DCAF8, WNT7B, KLRF1, PNPLA1, GDF10, ARHGEF4, MPDZ, MBOAT4, PLA2G12B, SIM1, NECAB2, PTCRA, SLC9A4, KCNK9, OR14J1, PRSS33, MMRN1, CDHR3, FGL2, RLN2, ZSCAN4, NDST2, ZNF648, C8orf90, GREP1,
LAPTM5, CD300LG, CALCA, SEMA3F, ZC2HC1B, CIB3, PARVG, GRID2IP, UQCRC2, CPXCR1, CYP4A22, H3C3, SPMIP3, CST9, R3HDM1, DNAAF8, CDC34, OTOP2, GPR33, CCDC177, F2, CAPN2, SLX9, CRYGN, KCNC2,
GJA5, NCDN, GRAPL, ATP6V0D2, PMPCA, PAM, SNTN, VSTM2A, NPBWR1, RNASE2, OR1B1, LYPLAL1, ANKZF1, SPATA6, NOTCH4, NRGN, ABCG5, LMX1B, DRC7, EGR2, CCDC158, ACE2, THSD8, EFCAB12, CATIP,
KIAA1191, SAMD7, LPO, FAM107A, AR, LGALS4, WDR38, RECQL, LVRN, ZNF57, RRP1B, PRG2, LCN9, GNAT1, MEFV, EPGN, SPATA22, GINS1, PRR4, S100G, CD34, GFI1, SULT2A1, CETP, RPL6,
TAS2R13, CLPX, ULK2, AKAIN1, ART1, CALHM6, HSF4, OR1F1, GGA3, KLK11, DDN, LAMP5, ABCA8, RSBN1L, TACSTD2, KDM4E, MDFI, MUC5B, KLHDC7B, SBK3, EIF2S3B, GJD2, TRIM50, PRG4, LRRC23,
RNF222, P4HA3, APBB1IP, THPO, GLIS3
